# CPC013 ASC 24H-hy-50940-10.0

Organism: Homo sapiens
Source: Enrichr library LINCS L1000 Chem Pert
Set type: genes differentially expressed after treatment with a drug or compound
Resource: https://clue.io/

Up-regulated or higher (122):
- ALPK1 (alpha kinase 1)
- ANAPC5 (anaphase promoting complex subunit 5)
- AP1M2 (adaptor related protein complex 1 subunit mu 2)
- APOA1 (apolipoprotein A1)
- APOOL (apolipoprotein O like)
- ARFGEF1 (ARF guanine nucleotide exchange factor 1)
- ARHGAP19 (Rho GTPase activating protein 19)
- ARHGAP22 (Rho GTPase activating protein 22)
- ARHGAP33 (Rho GTPase activating protein 33)
- ARHGDIA (Rho GDP dissociation inhibitor alpha)
- ASAP2 (ArfGAP with SH3 domain, ankyrin repeat and PH domain 2)
- ASMTL (acetylserotonin O-methyltransferase like)
- ATAD2 (ATPase family AAA domain containing 2)
- ATP5MJ (ATP synthase membrane subunit j)
- ATXN2L (ataxin 2 like)
- C6orf15 (chromosome 6 open reading frame 15)
- CACNA1I (calcium voltage-gated channel subunit alpha1 I)
- CALU (calumenin)
- CAND1 (cullin associated and neddylation dissociated 1)
- CAPN10 (calpain 10)
- CAPN3 (calpain 3)
- CAPZA2 (capping actin protein of muscle Z-line subunit alpha 2)
- CBLB (Cbl proto-oncogene B)
- CCND1 (cyclin D1)
- CCND2 (cyclin D2)
- CDH4 (cadherin 4)
- CEP72 (centrosomal protein 72)
- CHD4 (chromodomain helicase DNA binding protein 4)
- CIB2 (calcium and integrin binding family member 2)
- CLOCK (clock circadian regulator)
- CTRB2 (chymotrypsinogen B2)
- CYP2R1 (cytochrome P450 family 2 subfamily R member 1)
- DDAH1 (dimethylarginine dimethylaminohydrolase 1)
- DDX28 (DEAD-box helicase 28)
- DEPTOR (DEP domain containing MTOR interacting protein)
- DICER1 (dicer 1, ribonuclease III)
- DIMT1 (DIM1 rRNA methyltransferase and ribosome maturation factor)
- DPT (dermatopontin)
- DSP (desmoplakin)
- DTNA (dystrobrevin alpha)
- ELK4 (ETS transcription factor ELK4)
- ERBIN (erbb2 interacting protein)
- ESR1 (estrogen receptor 1)
- FAM234B (family with sequence similarity 234 member B)
- FBXW10B (F-box and WD repeat domain containing 10B)
- FERMT2 (FERM domain containing kindlin 2)
- FLAD1 (flavin adenine dinucleotide synthetase 1)
- GFRA3 (GDNF family receptor alpha 3)
- GSTZ1 (glutathione S-transferase zeta 1)
- GYG2 (glycogenin 2)
- GZMK (granzyme K)
- H2BC8 (H2B clustered histone 8)
- HAVCR1 (hepatitis A virus cellular receptor 1)
- HAX1 (HCLS1 associated protein X-1)
- HBB (hemoglobin subunit beta)
- HNRNPA3 (heterogeneous nuclear ribonucleoprotein A3)
- HNRNPH2 (heterogeneous nuclear ribonucleoprotein H2)
- HUNK (hormonally up-regulated Neu-associated kinase)
- HUS1 (HUS1 checkpoint clamp component)
- ID4 (inhibitor of DNA binding 4)
- IDH3G (isocitrate dehydrogenase (NAD(+)) 3 non-catalytic subunit gamma)
- IFNW1 (interferon omega 1)
- IPO7 (importin 7)
- ITCH (itchy E3 ubiquitin protein ligase)
- ITGA2B (integrin subunit alpha 2b)
- ITGB5 (integrin subunit beta 5)
- ITGBL1 (integrin subunit beta like 1)
- ITIH4 (inter-alpha-trypsin inhibitor heavy chain 4)
- JUN (Jun proto-oncogene, AP-1 transcription factor subunit)
- KCNA10 (potassium voltage-gated channel subfamily A member 10)
- KLHL20 (kelch like family member 20)
- KLK13 (kallikrein related peptidase 13)
- KRT5 (keratin 5)
- LDB3 (LIM domain binding 3)
- LILRA6 (leukocyte immunoglobulin like receptor A6)
- LPCAT4 (lysophosphatidylcholine acyltransferase 4)
- LRRC14 (leucine rich repeat containing 14)
- MAPRE3 (microtubule associated protein RP/EB family member 3)
- MPP3 (MAGUK p55 scaffold protein 3)
- MSX1 (msh homeobox 1)
- MTHFR (methylenetetrahydrofolate reductase)
- NOX4 (NADPH oxidase 4)
- NPAS2 (neuronal PAS domain protein 2)
- NR4A2 (nuclear receptor subfamily 4 group A member 2)
- NRP1 (neuropilin 1)
- NRXN2 (neurexin 2)
- NSUN6 (NOP2/Sun RNA methyltransferase 6)
- OGG1 (8-oxoguanine DNA glycosylase)
- OLFML2B (olfactomedin like 2B)
- PCLAF (PCNA clamp associated factor)
- PDE4DIP (phosphodiesterase 4D interacting protein)
- PNMA2 (PNMA family member 2)
- PPAN (peter pan homolog)
- PPFIBP1 (PPFIB scaffold protein 1)
- PPFIBP2 (PPFIB scaffold protein 2)
- PPIA (peptidylprolyl isomerase A)
- PPP1R12B (protein phosphatase 1 regulatory subunit 12B)
- PRL (prolactin)
- PTMA (prothymosin alpha)
- PUS7L (pseudouridine synthase 7 like)
- RAB3GAP2 (RAB3 GTPase activating non-catalytic protein subunit 2)
- RETSAT (retinol saturase)
- RGS2 (regulator of G protein signaling 2)
- SEC63 (SEC63 protein translocation regulator)
- SLC17A7 (solute carrier family 17 member 7)
- SSBP2 (single stranded DNA binding protein 2)
- ST8SIA3 (ST8 alpha-N-acetyl-neuraminide alpha-2,8-sialyltransferase 3)
- SULT1E1 (sulfotransferase family 1E member 1)
- TBXA2R (thromboxane A2 receptor)
- TCF12 (transcription factor 12)
- TM4SF1 (transmembrane 4 L six family member 1)
- TOX4 (TOX high mobility group box family member 4)
- WDR59 (WD repeat domain 59)
- ZNF132 (zinc finger protein 132)
- ZNF493 (zinc finger protein 493)
- ZNF783 (zinc finger protein 783)
- ZNF79 (zinc finger protein 79)
- ZNHIT2 (zinc finger HIT-type containing 2)
- ZNHIT3 (zinc finger HIT-type containing 3)
- ZNHIT6 (zinc finger HIT-type containing 6)
- ZRSR2 (zinc finger CCCH-type, RNA binding motif and serine/arginine rich 2)
- ZSCAN12 (zinc finger and SCAN domain containing 12)

Down-regulated or lower (152):
ABCC6, ABCG1, ACO2, ACSL1, ADAM28, ADH5, AIMP1, ALDH9A1, ALDOA, ALMS1, ALX3, AMDHD2, ANKRD7, AOX1, AP1S1, APOC1, APOC4, APOE, ARHGAP28, ARHGAP44, ASGR1, ASGR2, ASPH, ATP2B3, ATP2C1,
ATP9A, ATXN7L1, AURKA, B4GALT4, BAD, BCR, BFAR, BHLHE40, BMP3, BRCA2, BRD7, CA12, CA4, CACYBP, CADM3, CASP6, CCNL1, CD33, CD47, CD69, CDC14B, CEACAM8, CENPC, CEP85, CHMP6,
CHRNA5, CLEC1B, CNOT4, COASY, COBL, CR2, CRBN, CREB1, CSNK1A1, CTF1, CYLD, CYP4F12, DHRS7, DUX1, EDNRB, EGR1, EIF4E2, EIF4EBP1, EIF4EBP2, ELAVL4, EML3, ESRRA, EYA2, FAM53C, FBN1,
FBXL6, FGFR2, FOXG1, FUBP3, GBE1, GDPD5, GP2, GP6, GPR65, GRB10, GYS1, GZMB, HAND2, HDAC6, HEG1, HERC5, HFE, HPRT1, HSD17B11, HTR3B, IARS2, ICAM3, IFNA2, IGF2R, INF2,
INVS, ITPR2, JADE2, KDR, KIF5C, KLHL21, LGI1, LIMS1, LRP10, MAMLD1, MAPKAPK2, METRN, MISP, MSH6, MUC1, NALF2, NAXD, NGRN, NOTCH1, NPEPL1, NPRL2, NRF1, NUS1P3, PARP1, PAX8,
PHGDH, PIK3CA, PPAT, PSMD2, PTK2B, RAB11B, RECK, RHOV, RNF34, SCARB1, SCP2, SGCB, SH3BP5, SKIC2, SLC25A14, SMNDC1, SORBS3, STAT3, TASOR2, TBP, TMCO1, TRIM13, TUBB6, USP14, ZNF586,
ZNF821, ZSCAN32
